Prestwick-664
Homo sapiens, DSigDB

Evidence: expression signature from Connectivity Map microarrays

Up in PC3 cells (1):
- DHX9 (DExH-box helicase 9)
